BRD-K91397206
Homo sapiens, Harmonizome dataset LINCS L1000 CMAP Chemical Perturbation Consensus Signatures

Set type: small molecule perturbation
Association: gene-small molecule associations by differential expression of gene following small molecule perturbation
Measurement: gene expression by L1000 assay

Increased expression (220):
RPS18, RPS23, CDC37L1, HECA, RPS15, RPL7A, RPL23A, SLC9A6, BTD, CYB5R2, RASAL2, ATF7IP2, EEIG1, USP6NL, GCC1, TAX1BP1, SYK, GALR2, MBTPS1, HIVEP1, MAD2L1BP, CENPO, ENPP2, DLL3, TREML2,
PRG4, ING1, TMEM164, B4GALT4, SYNE2, SYT5, TRPM4, MAOB, SLC19A2, RPL21, DDX24, CEP55, ISOC1, STK38, GREB1, BRAP, SLC33A1, CAB39, MARF1, MTNAP1, TMEM127, PRDM4, RPL41, KDM3A, MEF2A,
ROPN1B, RIOK2, ICAM5, NRBF2, TNNI3, WIF1, ATXN7L3B, TBC1D15, GCC2, SOX5, SLC6A2, MICB, OGA, CENPI, KHDC4, DENND1B, BRINP3, NAALAD2, SFT2D2, ERO1B, SLCO5A1, ATXN3, KLHL7, KIAA0232, PDCD4,
ERC2, DPF1, FASTKD5, SOX3, LANCL2, BNIP2, RPS10, B9D2, NCAPG, ZNF222, RNF38, CHCHD7, WDR47, LILRB5, KDM7A, FAM168B, FBP1, ULK1, PIGA, SLC67A2, PLCL2, SDF2, ELANE, SPAG5, SHTN1,
UGT8, RMND5A, CX3CL1, CENPC, MT1M, KLHL36, ZNF212, RPS14, PAIP2B, SEC61A2, BEGAIN, EFCAB11, QKI, NXPH4, MLNR, HERPUD1, ARK2N, AOC2, CPA1, CRELD2, CCNJ, GDPD2, MYH7, TRIM33, BEX1,
STX12, CPT2, TMEM59, DCP2, PI4K2A, TOB1, ORC1, KIF23, FIP1L1, GARS1, ZNF10, BUD23, HAND2, MTMR4, EFNA1, SPC25, FZD8, RPLP0, IDI1, SPCS3, ZC3H14, PCK1, CYP46A1, CA3, ZNF184,
MARK3, RAB21, DONSON, ZBTB7C, TNKS2, ETFDH, NAP1L3, EIF1B, COX4I1, GPR173, SLC25A28, GOLGB1, CCDC93, ALDH4A1, TM2D3, RPS4X, MARCO, TAB2, OSER1, SERINC5, VCPIP1, SSTR2, ISG20, IDS, NELL2,
KDM2A, PCDHA9, CEBPG, HBP1, ZBTB14, CRIP2, ARL14, CASP3, LINS1, SMARCC1, F3, SHOC2, RAB11FIP1, SLC7A2, IRAK4, MPC1, EXO1, COL2A1, RGS2, SLC30A1, HOXD3, CEP76, PIK3R3, AGO4, GPR137B,
RPLP1, C6orf47, RFC1, RIPK1, RPL31, TPR, FER, NANS, CCT6B, PINK1, RNF103, PRDM13, BAG4, ATP6V0D1, BTAF1, PSAP, IPO8, EZH2, CEMIP2, ZBTB39

Decreased expression (280):
MMP27, PYCARD, LINC00652, TRMT112, WSCD2, BCS1L, TRPM2, HMBS, COX10, H2AX, ZBTB44, RIC8A, PGLYRP4, CNGB3, DPAGT1, LATS1, REXO2, CD244, OR52A1, PTPN12, ASIC1, IFNA4, FAM76A, IGFBP7, HTR1F,
TRPC3, CACNB4, NME1, ZIC4, IFNA10, SLC25A6, MRPS34, TBC1D29P, SCN10A, CDK2AP1, ATG10, GIMAP6, LINC00339, PPM1F, NAA15, STOML2, POMGNT1, CST1, KCNA5, DMAC2, MYF5, ITGA4, BANF1, GRM6, PPP4R1,
ITGAX, PFN1, KLHL29, ARAP1, NTS, DCHS2, NDUFS8, ANXA2, RGS5, PLXDC1, DAB1, TAS2R4, MRPL12, TGFB1I1, COA4, C1orf105, SH2D3C, ADGRF5, MRPS27, GMPR2, SARS2, TP53, ATIC, TNS2, SNRPE,
TCP10L, PLA2G3, CD33, SOX12, IRAK3, MRPL3, TECTA, ZNF93, TAF10, SPRR1B, SLC28A1, CYC1, ACKR4, ZNF22, EEF2KMT, ULBP1, GALNT14, FAM86C1P, PKP4, CUL5, MMACHC, RAB38, KDM5D, SDC1, RBCK1,
THAP4, C11orf21, KCNC3, GRM8, XAF1, TM9SF4, AASDHPPT, GYPC, TAS2R14, UQCC1, LGALS1, LDHB, EMID1, KCNJ3, TRIM31, GUCY1A1, CCND2, WDR74, KCNJ1, IL2RB, INCENP, CST2, FAM193B, NPY6RP, MRPL9,
OR7C1, FAM86B1, COPS7B, FADD, TFDP3, CTDSPL, SFN, LGALS13, SLC5A7, ZKSCAN7, GSTCD, TRIP6, TMEM204, MID2, GATB, SNTB1, KRR1, SIPA1, DOCK9, FXN, LAMC1, COA3, TMEM212, CER1, ANP32A,
CCDC102B, HECW1, VPS51, GVINP1, AKR1B1, DAZAP1, DIPK2B, BIN2, FHL2, VPS11, TLX1, SNRPF, NABP2, FCAR, SHFL, ABCB6, FAM66D, COPS6, CPNE1, FLRT3, PGLS, WSB1, WDR12, GNPAT, FBXW10B,
GGA3, RAD23A, PARVB, CTNNA3, TMEM223, NNT, MRPL17, SCNN1G, CTDSP1, PUS1, SLC17A9, PFAS, TSPAN9, SPTLC3, ATF6B, SEPTIN9, CD207, NYNRIN, DNAJA3, IFNA7, SCARF1, PMPCA, RNLS, USP9Y, DPYD,
PCDH12, MEN1, TBX6, ZCWPW1, LAMA4, YIF1A, NTF3, RASGRP1, CAPN1, IKZF4, ZNF702P, GLS, METTL5, GML, LRRC37A4P, PDE6B, KRT6A, IFT46, SCD5, ADGRA2, NHP2, ANXA2P2, TBC1D16, PRMT5, FZD4,
WIPF1, GRM1, CD93, FOXN3-AS2, FOXI1, CUL4A, HCFC1R1, KAT2A, CA1, CCDC30, CD300A, OSM, PYCR1, INTS9, TSPAN32, CRIM1, SLCO2A1, EPHA2, MRGBP, CST4, CNOT7, CDIP1, FTSJ1, ENTR1, KCNJ2,
MPG, ATP5MC2, FOXP3, LDLRAD4, ZNF783, RIPPLY3, ALG8, TMEM126B, MYL6B, HIGD2A, EFR3B, OR7C2, NRIP2, FANCL, DYNC2I1, DOCK6, RGR, KEL, SLC35F2, CARS2, RPL5, PTDSS2, MRPL23, CSTPP1, SNUPN,
ATF7, SLC2A4RG, OGG1, CDK6, CHD2
